Organism: Homo sapiens
Source: Enrichr library Gene Perturbations from GEO
Set type: genes differentially expressed after knockdown, knockout, mutation or overexpression of the named gene
Resource: http://www.ncbi.nlm.nih.gov/geo/

Up-regulated or higher (321):
ABLIM3, ACAT2, ADRA1B, ALDH1L2, ALDOC, ALOX15B, ANLN, AREG, ARHGAP11A, ARHGAP11B, ASNS, ASPM, ATAD5, AURKA, AXL, BIRC3, BLM, BNIP3, BRCA1, BRCA2, BUB1, BUB1B, C5orf34, CAD, CAV1,
CAVIN2, CCNA1, CCNA2, CCNB1, CCNB2, CDC23, CDC45, CDC6, CDC7, CDCA2, CDCA5, CDCA8, CDK1, CDKN3, CDT1, CENPA, CENPE, CENPF, CENPH, CENPI, CENPU, CEP128, CEP55, CHAF1B, CHEK1,
CIP2A, CIT, CKAP2L, CKS2, CLSPN, CMBL, CMSS1, COPS8, CPAP, CPT1A, CSE1L, CTPS1, CTSV, CXCR4, DDIAS, DDX21, DENND3, DEPDC1, DEPDC1B, DIAPH3, DLGAP5, DNA2, DNMT1, DPYSL2, DSCC1,
DSG3, DTL, DUSP6, DUSP7, E2F7, EIF4EBP1, EMP3, EPB41L2, ERGIC1, ERVMER34-1, ESCO2, ESPL1, ETNK2, ETV1, ETV4, ETV5, EXO1, EXOSC8, FABP5P3, FAM111B, FANCD2, FANCI, FBXO5, FIGNL1, FJX1,
FOXM1, FSCN1, FUT8, GALNT15, GARS1, GAS2L3, GINS2, GMNN, GPSM2, H1-1, H1-4, H1-5, H2AC14, H2AC15, H2AC21, H2AC4, H2AC7, H2AZ1, H2BC14, H2BC9, H3C2, H3C7, H4C13, H4C14, H4C3,
H4C4, HASPIN, HAUS6, HELLS, HIP1, HJURP, HMGA1, HMGB2, HMGCS1, HMMR, IARS1, IL1R2, INTS13, IQGAP3, ITGA10, ITGA6, JADE2, KIF11, KIF14, KIF15, KIF18A, KIF20B, KIF23, KIF2C, KIF4A,
KIFC1, KNL1, KNSTRN, KNTC1, KRT6A, KRT6B, KRT6C, LAMA3, LAPTM5, LGALSL, LOC1720, LOC285847, LOC344967, LOX, LPL, LRAT, LRP8, LRRC59, LYAR, MAD2L1, MAOA, MASTL, MCM10, MCM2, MCM3,
MCM5, MCM6, MCM8, MELK, MGLL, MKI67, MMS22L, MND1, MT1DP, MT1E, MT1G, MT1JP, MT2A, MTFR2, MYBL2, NAV2, NCAPG2, NCAPH, NDC1, NDC80, NEDD4L, NEIL3, NEK2, NEMP1, NEMP2,
NFIL3, NME1-NME2, NME7, NOLC1, NT5DC3, NT5E, NUF2, NUP205, ODC1, ORC1, ORC6, P4HA1, PAQR5, PBK, PCNA, PDE1C, PFKP, PHF19, PHGDH, PID1, PIK3R1, PITPNC1, PKMYT1, PKP2, PLEK2,
PLK1, PLK4, POC1A, POLA1, POLA2, POLE2, POLR3G, PRC1, PRIM1, PRIM2, PRR11, PSAT1, PSPH, PTTG1, RACGAP1, RAD51, RAD51AP1, RAD51C, RANBP1, RFC2, RFC4, RFC5, RIPOR2, RNASEH2A, RNU5D-1,
RPE65, RPL22L1, RPS6KA2, RRM2, RTTN, RUMY1, RUMY4, S100A2, SAAL1, SCNN1B, SCNN1G, SERPINA3, SERPINE2, SFRP1, SGO1, SGPP2, SHCBP1, SKA1, SLC1A4, SLC20A1, SLC26A2, SLC35F2, SLC43A3, SLC6A15, SLC7A11,
SLC7A2, SLCO2A1, SMC2, SPAG5, SPC24, SPC25, SQLE, SRPX2, STC2, STIL, SULT1E1, SYN3, SYNE3, TACC2, TACC3, TCOF1, TFCP2L1, TIAM1, TICRR, TK1, TMEM97, TMSB4XP6, TOP2A, TPX2, TRIB3,
TRIP13, TRMT6, TSC22D3, TSPAN18, TTK, TUBA1B, TUBA1C, TUBB, TUBG1, TYMS, UBE2C, UBE2S, UBE2T, UPP1, VIM, WDHD1, WDR76, XPOT, XRCC2, XTBD1, ZBTB16

Down-regulated or lower (279):
AARD, ADCY3, ADGRF1, AGR2, ANTXR1, AOPEP, AQP3, ARHGAP15, ARHGEF17, ARID5B, ARRDC3, ARRDC4, ATF3, ATOSA, ATP13A4, ATP6V1B1, AZGP1, BAG1, BBOX1, BCL2L11, BHLHE41, BICC1, C1orf116, CA13, CALCOCO1,
CASP1, CASTOR2, CATSPERB, CCDC80, CCN1, CCN2, CD14, CD180, CD24, CD82, CDC42EP3, CEACAM1, CES2, CFB, CITED2, CLCA2, CLDN1, CLDN4, COL12A1, CORO2A, CPA4, CPEB4, CRIP2, CTSA, CTSH,
CTSO, CTSS, CXCL1, CXCL10, CXCL16, CXCL2, CXCL8, CYBRD1, CYP1B1, CYP4Z1, DAB2, DAPK1, DDIT4L, DDR1, DENND2B, DEPTOR, DHRS3, DIO2, DOCK8, DUSP5, ECHDC1, EDN1, EFNA1, EGR1, EGR2,
EGR3, ELF3, ELOVL3, ENC1, EPB41L1, EXT1, F2R, FAM171B, FBXO32, FBXW10, FIBIN, FLJ16734, FN1, FOSB, FRK, GABRE, GABRP, GAN, GBP2, GBP3, GLCCI1, GPNMB, GRAMD1B, GRHL1, GRN,
GSTK1, HBEGF, HEG1, HERC6, HOXA5, ID2, ID3, IER2, IER3, IFIT2, IFITM1, IFITM10, IGFBP3, IRF1, ITGB6, JUN, JUNB, KCNK2, KDM7A, KITLG, KLHL24, KLK5, KLK7, KRT23, KSR1,
LAMA4, LEMD1, LIPK, LOC100287290, LRIG1, LXN, MACC1, MAP3K8, MARCKS, MEIS1, MFSD1, MIR205HG, MIR21, MIR221, MIR224, MIR23B, MME, MMP13, MMP7, MUC16, MYLK, NAALADL2, NABP1, NCCRP1, NCOA7,
NECTIN4, NEDD9, NFKB2, NFKBIZ, NR1D2, NR4A1, NR4A2, NREP, NT5C2, NTN4, PBX1, PC, PCDHB14, PDE5A, PDK2, PDK4, PLAAT4, PLAU, PLEKHS1, PLK2, PLPP3, PLXDC2, PPARGC1A, PRKAR2B, PRR5L,
PRSS23, PSCA, PTGFR, PTPN13, PTPN22, PTPRF, PTPRK, PTPRU, RAB26, RARRES1, RASGEF1B, RASL11A, RBM47, RDH10, RGL1, RHBDL2, RHOV, RIN2, RIPK4, RMND5B, RNASEL, RND3, S100A8, S100A9, SAMD12,
SAMD9, SAMD9L, SAT1, SATB1, SCPEP1, SELENBP1, SELENOP, SERPINB2, SERPINE1, SH3BP5, SLC11A2, SLC15A2, SLC16A7, SLC28A3, SLC2A12, SLC39A8, SLC46A3, SLC4A11, SLC6A14, SLITRK6, SMIM14, SNORD12C, SNORD13P2, SOD2, SOX4,
SSBP3, ST6GAL1, STAT2, STC1, STEAP4, STS, SUSD6, SYT12, SYTL2, TACSTD2, TC2N, TCN1, TEX9, TGFB3, TIGD2, TIMP3, TIPARP, TLE4, TLR1, TLR3, TLR6, TM4SF1, TMC4, TMC5, TMEM139,
TMEM45B, TMEM59, TMOD1, TMPRSS11D, TMPRSS4, TMT1A, TNC, TNFAIP2, TNFAIP3, TNFRSF11B, TNFSF10, TNS3, TP53INP1, TP53INP2, TP63, TRAFD1, TRANK1, TRIB1, TSHZ2, TXNIP, UBA7, VGLL1, VTCN1, WEE1, ZC3H12A,
ZFP36L1, ZNF608, ZSCAN31, ZSWIM6

Set: EGFR drugactivation human GSE22288 sample 1876
Study: GSE22288
